Organism: Homo sapiens
Source: Harmonizome dataset Tahoe Therapeutics Tahoe 100M Perturbation Atlas
Set type: drug perturbation
Association: gene-drug perturbation associations by differential expression of gene following drug perturbation
Measurement: gene expression by RNA-seq

Increased expression (100):
HSP90B1, SPTBN1, HSPA5, NAMPT, TSC22D2, FNDC3B, SMAD3, CANX, APP, ERO1A, LOC112694756, TRIO, ELL2, PTPN14, FAM13A, RBM39, RBPJ, ITGB1, RUNX1, ERRFI1, SPAG9, HELZ, GFPT1, DST, MYH9,
CXCL8, ABL2, P4HB, MYOF, KDM5B, CCNL1, PABPC1, P4HA1, LRBA, HNRNPC, ANKRD11, EPAS1, HOOK2, CTNND1, PLAU, PPP1R15A, LDHA, PFKFB3, CLIP4, PPARD, MCTP1, GPRC5A, HIF1A, ARRDC3, JMJD1C,
POLR2A, EIF1, NHS, KMT2E, APLP2, KDM3A, BTAF1, DYRK1A, ADAM9, RERE, DSCAM, HNRNPU, EZR, NFKBIZ, HUWE1, KANSL1, PHF3, HSP90AB1, HKDC1, PLOD2, ZNF292, ANXA2, GCLC, FLNB, SQSTM1,
OGA, NPTN, CRIM1, SUCO, BRD2, TFRC, TNIP1, TXNRD1, EGLN1, CCNY, TUFT1, SNAPC1, SRP54, STC2, MYO1B, TTC3, DHX15, TGM2, SLC2A1, YEATS2, EREG, FTH1, TRA2A, RAPGEF6, GCNT2

Decreased expression (100):
- MMP7 (matrix metallopeptidase 7)
- CP (ceruloplasmin)
- IFI27 (interferon alpha inducible protein 27)
- TMSB10 (thymosin beta 10)
- KRT19 (keratin 19)
- B2M (beta-2-microglobulin)
- LAMB3 (laminin subunit beta 3)
- TPT1 (tumor protein, translationally-controlled 1)
- MT2A (metallothionein 2A)
- APOL1 (apolipoprotein L1)
- PTMA (prothymosin alpha)
- S100A6 (S100 calcium binding protein A6)
- HLA-B (major histocompatibility complex, class I, B)
- TM4SF1 (transmembrane 4 L six family member 1)
- PLAT (plasminogen activator, tissue type)
- ISG15 (ISG15 ubiquitin like modifier)
- TMSB4X (thymosin beta 4 X-linked)
- PITPNC1 (phosphatidylinositol transfer protein cytoplasmic 1)
- LCN2 (lipocalin 2)
- CNRIP1 (cannabinoid receptor interacting protein 1)
- CSTB (cystatin B)
- LAMC2 (laminin subunit gamma 2)
- LAMA4 (laminin subunit alpha 4)
- ITGA2 (integrin subunit alpha 2)
- RPL35A (ribosomal protein L35a)
- IFI6 (interferon alpha inducible protein 6)
- SERPINB1 (serpin family B member 1)
- COXFA4L3 (cytochrome c oxidase associated subunit FA4L3)
- RPS8 (ribosomal protein S8)
- ITGA6 (integrin subunit alpha 6)
- VIM (vimentin)
- SACK1A (scaffolding CK1 anchoring protein A)
- LY6E (lymphocyte antigen 6 family member E)
- RPL9 (ribosomal protein L9)
- EFNA5 (ephrin A5)
- SERPINA1 (serpin family A member 1)
- RPS24 (ribosomal protein S24)
- EGR1 (early growth response 1)
- IGFBP3 (insulin like growth factor binding protein 3)
- ZFP36L1 (ZFP36 like 1 zinc finger CCCH-type)
- HSP90AA1 (heat shock protein 90 alpha family class A member 1)
- RPS21 (ribosomal protein S21)
- RPL37A (ribosomal protein L37a)
- RPLP1 (ribosomal protein lateral stalk subunit P1)
- RPL34 (ribosomal protein L34)
- FUT8 (fucosyltransferase 8)
- SLC38A1 (solute carrier family 38 member 1)
- RPS19 (ribosomal protein S19)
- ATP1B1 (ATPase Na+/K+ transporting subunit beta 1)
- S100A10 (S100 calcium binding protein A10)
- PARD3 (par-3 family cell polarity regulator)
- NPEPPS (aminopeptidase puromycin sensitive)
- SLC6A14 (solute carrier family 6 member 14)
- RPL19 (ribosomal protein L19)
- CD55 (CD55 molecule (Cromer blood group))
- RPL23 (ribosomal protein L23)
- YWHAB (tyrosine 3-monooxygenase/tryptophan 5-monooxygenase activation protein beta)
- ANTXR2 (ANTXR cell adhesion molecule 2)
- RPS6 (ribosomal protein S6)
- RPS25 (ribosomal protein S25)
- ANXA4 (annexin A4)
- MAML2 (mastermind like transcriptional coactivator 2)
- LMO7 (LIM domain 7)
- DHRS9 (dehydrogenase/reductase 9)
- IFITM1 (interferon induced transmembrane protein 1)
- S100A11 (S100 calcium binding protein A11)
- HMGA2 (high mobility group AT-hook 2)
- MMP14 (matrix metallopeptidase 14)
- MDK (midkine)
- IFITM3 (interferon induced transmembrane protein 3)
- HMGA1 (high mobility group AT-hook 1)
- PARP14 (poly(ADP-ribose) polymerase family member 14)
- ZMYND8 (zinc finger MYND-type containing 8)
- S100P (S100 calcium binding protein P)
- RPLP2 (ribosomal protein lateral stalk subunit P2)
- ARPC2 (actin related protein 2/3 complex subunit 2)
- TPM4 (tropomyosin 4)
- MX2 (MX dynamin like GTPase 2)
- C3 (complement C3)
- LRRFIP1 (LRR binding FLII interacting protein 1)
- RPL11 (ribosomal protein L11)
- MUC1 (mucin 1, cell surface associated)
- CAP1 (cyclase associated actin cytoskeleton regulatory protein 1)
- CD63 (CD63 molecule)
- INPP4B (inositol polyphosphate-4-phosphatase type II B)
- GCC2 (GRIP and coiled-coil domain containing 2)
- NT5C2 (5'-nucleotidase, cytosolic II)
- KRT18 (keratin 18)
- NPAS2 (neuronal PAS domain protein 2)
- PERP (p53 apoptosis effector related to PMP22)
- RPL12 (ribosomal protein L12)
- TMBIM1 (transmembrane BAX inhibitor motif containing 1)
- PMP22 (peripheral myelin protein 22)
- RPS29 (ribosomal protein S29)
- RPS27 (ribosomal protein S27)
- FERMT1 (FERM domain containing kindlin 1)
- RPL26 (ribosomal protein L26)
- CYBA (cytochrome b-245 alpha chain)
- DSG2 (desmoglein 2)
- RPL37 (ribosomal protein L37)

Set: Sivelestat (sodium tetrahydrate)_CFPAC-1
Sivelestat (sodium tetrahydrate) perturbation in CFPAC-1 cell line (Tahoe Therapeutics)
